Set: BRD-K77908580_entinostat_PC3_24_h_3.33_um
Species: Homo sapiens
Database: Harmonizome dataset LINCS L1000 CMAP Signatures of Differentially Expressed Genes for Small Molecules
Set type: small molecule perturbation
Association: gene-small molecule associations by differential expression of gene following small molecule perturbation
Measurement: gene expression by L1000 assay

Increased expression (159):
ID2, LIPG, CD24, STXBP1, CSRP1, ARHGAP29, ACKR3, PRSS23, PRAME, TRIM2, MGST3, NRIP1, MT1F, POPDC3, LGALS4, KCNK1, MYO10, ME1, GREM1, IL1A, G0S2, FADS3, AOX1, PTN, SLC19A2,
IFI27, H2AC6, EFNB2, WLS, SQOR, DDX17, DYNLT3, CHAC1, CXCL3, TNC, PDP1, BAMBI, MAGEA6, CXCL2, TOX3, CAMK2N1, TCIM, CADM1, FEZ1, RHOB, HSPB8, PRKAR2B, CXCL8, VNN1, DUSP6,
KRT6B, IFI6, FABP4, FHL1, BNIP3L, L1CAM, GSK3B, SERPINE1, RASA1, LGALS3BP, SRPX, SMURF2, TSPAN7, SYT1, RPS6KA1, CCNG2, RBP1, IL13RA2, RIMS3, QSOX1, CXCL1, TXNIP, KLF10, FOXO4, FLRT2,
SLC26A3, FUT8, EXOSC4, IL1B, CLCN4, CCL20, TIAM1, RHOQ, RAPGEF2, HES1, GALNT6, EPHB2, TMEM100, PLCB4, MT1H, GLIPR1, TMEFF1, BHLHE40, MYO1B, PRSS3, FABP1, IER3, TMEM131L, CPM, DNAJC12,
PLEKHA5, STC1, HBB, SSX1, TSC22D1, PTHLH, 1060P11.3, PEG10, GDPD5, HCAR3, RAB31, GDF15, CFTR, NRCAM, HTATIP2, NDRG1, EFEMP1, GALNT2, SCPEP1, DDC, RHOBTB3, IL6, PALLD, ARL6IP5, RETREG1,
ATP1B1, TSPAN13, LAMA3, RCAN1, CLGN, BCL2A1, BLVRA, HSPD1, HIPK1, MMD, GSN, DDIT4, SELENBP1, FAR2, PI3, STOM, KIF5C, CDKN1A, DUSP10, SGCB, MMP3, VLDLR, BASP1, RAP2A, CAV1,
CEACAM6, ADH1B, MAGEA3, VEGFC, GATA6, TUBA1A, FLRT3, MMP1, CD55

Decreased expression (75):
- ADI1 (acireductone dioxygenase 1)
- ALDH5A1 (aldehyde dehydrogenase 5 family member A1)
- ANPEP (alanyl aminopeptidase, membrane)
- APOBEC3B (apolipoprotein B mRNA editing enzyme catalytic subunit 3B)
- AZGP1 (alpha-2-glycoprotein 1, zinc-binding)
- BPHL (biphenyl hydrolase like)
- CBR3 (carbonyl reductase 3)
- CCNB2 (cyclin B2)
- CCND2 (cyclin D2)
- CD74 (CD74 molecule)
- CDC25A (cell division cycle 25A)
- CEP55 (centrosomal protein 55)
- COL6A2 (collagen type VI alpha 2 chain)
- CST6 (cystatin E/M)
- CXCL14 (C-X-C motif chemokine ligand 14)
- CYBRD1 (cytochrome b reductase 1)
- DSP (desmoplakin)
- DTL (denticleless E3 ubiquitin protein ligase adapter)
- ELANE (elastase, neutrophil expressed)
- EPN2 (epsin 2)
- ERLIN1 (ER lipid raft associated 1)
- ESR1 (estrogen receptor 1)
- FARP1 (FERM, ARH/RhoGEF and pleckstrin domain protein 1)
- FBL (fibrillarin rRNA 2'-O-methyltransferase)
- FGFR3 (fibroblast growth factor receptor 3)
- FKBP11 (FKBP prolyl isomerase 11)
- FOXC1 (forkhead box C1)
- GINS2 (GINS complex subunit 2)
- GOLGA8B (golgin A8 family member B)
- GPI (glucose-6-phosphate isomerase)
- HLA-DQA1 (major histocompatibility complex, class II, DQ alpha 1)
- HLA-DQB1 (major histocompatibility complex, class II, DQ beta 1)
- HNRNPA3 (heterogeneous nuclear ribonucleoprotein A3)
- HOPX (HOP homeobox)
- HOXA10 (homeobox A10)
- HOXB2 (homeobox B2)
- HOXB6 (homeobox B6)
- ICAM3 (intercellular adhesion molecule 3)
- IGFBP2 (insulin like growth factor binding protein 2)
- IGLJ3 (immunoglobulin lambda joining 3)
- IGLV3-19 (immunoglobulin lambda variable 3-19)
- JADE2 (jade family PHD finger 2)
- KAT6B (lysine acetyltransferase 6B)
- KEAP1 (kelch like ECH associated protein 1)
- KIF20A (kinesin family member 20A)
- LMNB1 (lamin B1)
- LSM14A (LSM14A mRNA processing body assembly factor)
- LTF (lactotransferrin)
- MAPK13 (mitogen-activated protein kinase 13)
- MRPL12 (mitochondrial ribosomal protein L12)
- MSLN (mesothelin)
- MUC16 (mucin 16, cell surface associated)
- MYO5C (myosin VC)
- NUP62 (nucleoporin 62)
- PARP2 (poly(ADP-ribose) polymerase 2)
- PCLAF (PCNA clamp associated factor)
- PITX1 (paired like homeodomain 1)
- PLEKHJ1 (pleckstrin homology domain containing J1)
- PLK1 (polo like kinase 1)
- POLE2 (DNA polymerase epsilon 2, accessory subunit)
- POSTN (periostin)
- SLC2A10 (solute carrier family 2 member 10)
- SORL1 (sortilin related receptor 1)
- SULF1 (sulfatase 1)
- TACSTD2 (tumor associated calcium signal transducer 2)
- TFDP1 (transcription factor Dp-1)
- TLCD3A (TLC domain containing 3A)
- TNS3 (tensin 3)
- TSPYL5 (TSPY like 5)
- TYMS (thymidylate synthetase)
- UQCRFS1 (ubiquinol-cytochrome c reductase, Rieske iron-sulfur polypeptide 1)
- VCAN (versican)
- XIST (X inactive specific transcript)
- YME1L1 (YME1 like 1 ATPase)
- ZNF91 (zinc finger protein 91)
